# Irinotecan_KATO III

Organism: Homo sapiens
Source: Harmonizome dataset Tahoe Therapeutics Tahoe 100M Perturbation Atlas
Set type: drug perturbation
Association: gene-drug perturbation associations by differential expression of gene following drug perturbation
Measurement: gene expression by RNA-seq

Irinotecan perturbation in KATO III cell line (Tahoe Therapeutics)

Increased expression (100):
LMO7 HSP90AA1 GDA MCU PTPRK MYO1E RRM2 UBASH3B FGFR2 NEDD4L ZSWIM6 PCSK5 AHR EFNA5 CALM2 MYOF HSPA8 SPTBN1 EMP1 EPS8 SMAD3 RASEF MBNL2 MGAT5 MAML2
HDAC9 NCEH1 CATSPERB TNFRSF21 INTS6 OSBPL10 APLP2 ANXA1 ATP1B1 MECOM EEPD1 NAB1 RPS12 SIK3 DST PDLIM5 SH3RF1 CARMIL1 EFNB2 SLCO1B3-SLCO1B7 ASPH BAIAP2L1 ALCAM SLC38A2 TNIK
SLC12A2 MARCHF3 RPL37A RBM47 SMC1A CTBP2 PPP3CA MKI67 POF1B MBNL1 EXPH5 MUC13 PPP1R15A EZH2 CYP3A5 ATAD2 ARHGAP21 TBC1D8 NFIB SGMS2 POLA1 ZFP36L2 SH3D19 DNAJA1 IFI6
TJP1 SEPTIN9 FRMD5 ASAP2 FAF1 AKAP13 RPS6 GULP1 RPS3 CAPN8 TPM3 PRSS3 ECT2 SERINC5 SRGAP1 ROCK2 TLE4 LHFPL2 NOP56 DNAJC5 GALNT5 TOX3 EPB41L2 CD55 EEF1A1

Decreased expression (100):
- HSP90B1 (heat shock protein 90 beta family member 1)
- HSPA5 (heat shock protein family A (Hsp70) member 5)
- GMDS (GDP-mannose 4,6-dehydratase)
- H1-0 (H1.0 linker histone)
- PDIA3 (protein disulfide isomerase family A member 3)
- NPSR1 (neuropeptide S receptor 1)
- GOLGA4 (golgin A4)
- CEACAM5 (CEA cell adhesion molecule 5)
- GFPT1 (glutamine--fructose-6-phosphate transaminase 1)
- PGK1 (phosphoglycerate kinase 1)
- CTNNB1 (catenin beta 1)
- HSD17B12 (hydroxysteroid 17-beta dehydrogenase 12)
- NDRG1 (N-myc downstream regulated 1)
- GARS1 (glycyl-tRNA synthetase 1)
- P4HB (prolyl 4-hydroxylase subunit beta)
- PDIA4 (protein disulfide isomerase family A member 4)
- WDR45B (WD repeat domain 45B)
- CEACAM6 (CEA cell adhesion molecule 6)
- TMEM123 (transmembrane protein 123)
- ATF5 (activating transcription factor 5)
- ITGB4 (integrin subunit beta 4)
- ERO1A (endoplasmic reticulum oxidoreductase 1 alpha)
- KRT18 (keratin 18)
- AGR2 (anterior gradient 2, protein disulphide isomerase family member)
- SCD (stearoyl-CoA desaturase)
- AKAP9 (A-kinase anchoring protein 9)
- RRBP1 (ribosome binding protein 1)
- GAPDH (glyceraldehyde-3-phosphate dehydrogenase)
- P4HA1 (prolyl 4-hydroxylase subunit alpha 1)
- LOC112694756 (uncharaterized LOC112694756)
- CANX (calnexin)
- BIRC6 (baculoviral IAP repeat containing 6)
- ZNF292 (zinc finger protein 292)
- IARS1 (isoleucyl-tRNA synthetase 1)
- FAT1 (FAT atypical cadherin 1)
- SLC2A1 (solute carrier family 2 member 1)
- SEL1L (SEL1L adaptor subunit of SYVN1 ubiquitin ligase)
- S100A6 (S100 calcium binding protein A6)
- HYOU1 (hypoxia up-regulated 1)
- KDM3A (lysine demethylase 3A)
- MINDY2 (MINDY lysine 48 deubiquitinase 2)
- HM13 (histocompatibility minor 13)
- RSF1 (remodeling and spacing factor 1)
- ANKRD11 (ankyrin repeat domain 11)
- CD46 (CD46 molecule)
- SAMD12 (sterile alpha motif domain containing 12)
- ESRP1 (epithelial splicing regulatory protein 1)
- CLTC (clathrin heavy chain)
- FTL (ferritin light chain)
- ANXA2 (annexin A2)
- EIF1 (eukaryotic translation initiation factor 1)
- CD2AP (CD2 associated protein)
- LRRTM4 (leucine rich repeat transmembrane neuronal 4)
- TPM4 (tropomyosin 4)
- AGAP1 (ArfGAP with GTPase domain, ankyrin repeat and PH domain 1)
- TMSB10 (thymosin beta 10)
- NCOR1 (nuclear receptor corepressor 1)
- TAX1BP1 (Tax1 binding protein 1)
- AVL9 (AVL9 cell migration associated)
- SPAG9 (sperm associated antigen 9)
- RAB6A (RAB6A, member RAS oncogene family)
- GPRC5A (G protein-coupled receptor class C group 5 member A)
- KMT2C (lysine methyltransferase 2C)
- RAB2A (RAB2A, member RAS oncogene family)
- COG5 (component of oligomeric golgi complex 5)
- NPEPPS (aminopeptidase puromycin sensitive)
- RALGAPA2 (Ral GTPase activating protein catalytic subunit alpha 2)
- PPIB (peptidylprolyl isomerase B)
- CLINT1 (clathrin interactor 1)
- MUC17 (mucin 17, cell surface associated)
- SLC25A36 (solute carrier family 25 member 36)
- TNFRSF10B (TNF receptor superfamily member 10b)
- COPB2 (coat protein complex I subunit beta 2)
- RAB1A (RAB1A, member RAS oncogene family)
- VEGFA (vascular endothelial growth factor A)
- PDIA6 (protein disulfide isomerase family A member 6)
- KDM2A (lysine demethylase 2A)
- SLC38A1 (solute carrier family 38 member 1)
- RBM39 (RNA binding motif protein 39)
- HMGA1 (high mobility group AT-hook 1)
- NCOR2 (nuclear receptor corepressor 2)
- CALR (calreticulin)
- WASF2 (WASP family member 2)
- TAF1D (TATA-box binding protein associated factor, RNA polymerase I subunit D)
- ARCN1 (archain 1 coat protein complex I subunit delta)
- DNAJC3 (DnaJ heat shock protein family (Hsp40) member C3)
- POTEF (POTE ankyrin domain family member F)
- LMAN1 (lectin, mannose binding 1)
- B2M (beta-2-microglobulin)
- PRRC2B (proline rich coiled-coil 2B)
- SLC31A1 (solute carrier family 31 member 1)
- ARFGEF2 (ARF guanine nucleotide exchange factor 2)
- NF1 (neurofibromin 1)
- TNKS (tankyrase)
- FAM13A (family with sequence similarity 13 member A)
- PTPN12 (protein tyrosine phosphatase non-receptor type 12)
- ZMYND8 (zinc finger MYND-type containing 8)
- HDLBP (high density lipoprotein binding protein)
- PNRC1 (proline rich nuclear receptor coactivator 1)
- TPD52 (tumor protein D52)
